Organism: Homo sapiens
Source: Enrichr library LINCS L1000 Chem Pert
Set type: genes differentially expressed after treatment with a drug or compound
Resource: https://clue.io/

Up-regulated or higher (73):
- AAGAB (alpha and gamma adaptin binding protein)
- ADRA2A (adrenoceptor alpha 2A)
- ADRA2B (adrenoceptor alpha 2B)
- ADRB3 (adrenoceptor beta 3)
- AGO2 (argonaute RISC catalytic component 2)
- ANK1 (ankyrin 1)
- APRT (adenine phosphoribosyltransferase)
- ARID5B (AT-rich interaction domain 5B)
- BMP7 (bone morphogenetic protein 7)
- CACNA1D (calcium voltage-gated channel subunit alpha1 D)
- CAD (carbamoyl-phosphate synthetase 2, aspartate transcarbamylase, and dihydroorotase)
- CBLL1 (Cbl proto-oncogene like 1)
- CBX3 (chromobox 3)
- CD81 (CD81 molecule)
- CDK4 (cyclin dependent kinase 4)
- CGGBP1 (CGG triplet repeat binding protein 1)
- CHMP4A (charged multivesicular body protein 4A)
- CHRNA3 (cholinergic receptor nicotinic alpha 3 subunit)
- CLASP2 (cytoplasmic linker associated protein 2)
- CLN3 (CLN3 lysosomal/endosomal transmembrane protein, battenin)
- COL1A1 (collagen type I alpha 1 chain)
- CRISP3 (cysteine rich secretory protein 3)
- CRK (CRK proto-oncogene, adaptor protein)
- DMPK (DM1 protein kinase)
- DNAJC9 (DnaJ heat shock protein family (Hsp40) member C9)
- EEF1E1 (eukaryotic translation elongation factor 1 epsilon 1)
- ELP4 (elongator acetyltransferase complex subunit 4)
- EP300 (EP300 lysine acetyltransferase)
- EPB41L3 (erythrocyte membrane protein band 4.1 like 3)
- ERAP1 (endoplasmic reticulum aminopeptidase 1)
- ERBB3 (erb-b2 receptor tyrosine kinase 3)
- ERG28 (ergosterol biosynthesis 28 homolog)
- FAM53C (family with sequence similarity 53 member C)
- FBXO24 (F-box protein 24)
- FLT1 (fms related receptor tyrosine kinase 1)
- FN1 (fibronectin 1)
- FRS2 (fibroblast growth factor receptor substrate 2)
- FSHR (follicle stimulating hormone receptor)
- GMPPA (GDP-mannose pyrophosphorylase A)
- GRIN1 (glutamate ionotropic receptor NMDA type subunit 1)
- GTF2H2B (general transcription factor IIH subunit 2B (pseudogene))
- GUCY1B1 (guanylate cyclase 1 soluble subunit beta 1)
- GUCY1B2 (guanylate cyclase 1 soluble subunit beta 2 (pseudogene))
- GYS1 (glycogen synthase 1)
- HNRNPH2 (heterogeneous nuclear ribonucleoprotein H2)
- ICAM1 (intercellular adhesion molecule 1)
- INVS (inversin)
- IPPK (inositol-pentakisphosphate 2-kinase)
- KHDRBS1 (KH RNA binding domain containing, signal transduction associated 1)
- KIAA0509
- KIAA0753 (KIAA0753)
- KLHL27 (kelch like family member 27)
- MAGED2 (MAGE family member D2)
- MAGOHB (mago homolog B, exon junction complex subunit)
- MBNL2 (muscleblind like splicing regulator 2)
- MLLT11 (MLLT11 transcription factor 7 cofactor)
- NOTCH1 (notch receptor 1)
- NPRL2 (NPR2 like, GATOR1 complex subunit)
- NRF1 (nuclear respiratory factor 1)
- NTRK2 (neurotrophic receptor tyrosine kinase 2)
- NXT1 (nuclear transport factor 2 like export factor 1)
- PLA2G2E (phospholipase A2 group IIE)
- PMM2 (phosphomannomutase 2)
- PTK2B (protein tyrosine kinase 2 beta)
- RALGDS (ral guanine nucleotide dissociation stimulator)
- RIN1 (Ras and Rab interactor 1)
- RMC1 (regulator of MON1-CCZ1)
- RNF34 (ring finger protein 34)
- RPL39L (ribosomal protein L39 like)
- SNCA (synuclein alpha)
- SYNGR3 (synaptogyrin 3)
- TRIM13 (tripartite motif containing 13)
- ZNF287 (zinc finger protein 287)

Down-regulated or lower (74):
- AKR1C3 (aldo-keto reductase family 1 member C3)
- ACKR4 (atypical chemokine receptor 4)
- YWHAE (tyrosine 3-monooxygenase/tryptophan 5-monooxygenase activation protein epsilon)
- CPNE6 (copine 6)
- BAD (BCL2 associated agonist of cell death)
- CD320 (CD320 molecule)
- CALM1 (calmodulin 1)
- B9D2 (B9 domain containing 2)
- MAPKAPK5 (MAPK activated protein kinase 5)
- TESK1 (testis associated actin remodelling kinase 1)
- LCOR (ligand dependent nuclear receptor corepressor)
- STUM (stum, mechanosensory transduction mediator homolog)
- DLEC1 (DLEC1 cilia and flagella associated protein)
- ANKHD1 (ankyrin repeat and KH domain containing 1)
- IGFBP1 (insulin like growth factor binding protein 1)
- CCL18 (C-C motif chemokine ligand 18)
- NUP188 (nucleoporin 188)
- PPIB (peptidylprolyl isomerase B)
- MYL9 (myosin light chain 9)
- HBB (hemoglobin subunit beta)
- ECEL1 (endothelin converting enzyme like 1)
- DPP4 (dipeptidyl peptidase 4)
- CYP2A7 (cytochrome P450 family 2 subfamily A member 7)
- ADAM17 (ADAM metallopeptidase domain 17)
- H2BC8 (H2B clustered histone 8)
- CDKN2D (cyclin dependent kinase inhibitor 2D)
- POP4 (POP4 ribonuclease P/MRP subunit)
- CLSTN1 (calsyntenin 1)
- FAM234B (family with sequence similarity 234 member B)
- AKT1 (AKT serine/threonine kinase 1)
- CHD8 (chromodomain helicase DNA binding protein 8)
- PPP6R1 (protein phosphatase 6 regulatory subunit 1)
- CDK10 (cyclin dependent kinase 10)
- NPHS2 (NPHS2 stomatin family member, podocin)
- TCERG1 (transcription elongation regulator 1)
- ABCF2 (ATP binding cassette subfamily F member 2)
- ARHGAP33 (Rho GTPase activating protein 33)
- PRCP (prolylcarboxypeptidase)
- HMGCR (3-hydroxy-3-methylglutaryl-CoA reductase)
- CEP72 (centrosomal protein 72)
- SLC5A6 (solute carrier family 5 member 6)
- CDC14B (cell division cycle 14B)
- DENND2D (DENN domain containing 2D)
- NPHS1 (NPHS1 adhesion molecule, nephrin)
- ADAM3A (ADAM metallopeptidase domain 3A (pseudogene))
- HAVCR1 (hepatitis A virus cellular receptor 1)
- ACSBG1 (acyl-CoA synthetase bubblegum family member 1)
- KIFBP (kinesin family binding protein)
- ATP6V0A1 (ATPase H+ transporting V0 subunit a1)
- ENPP1 (ectonucleotide pyrophosphatase/phosphodiesterase 1)
- ALDH7A1 (aldehyde dehydrogenase 7 family member A1)
- PPP1R7 (protein phosphatase 1 regulatory subunit 7)
- CALHM2 (calcium homeostasis modulator family member 2)
- NUP133 (nucleoporin 133)
- PIGB (phosphatidylinositol glycan anchor biosynthesis class B)
- RIMS2 (regulating synaptic membrane exocytosis 2)
- CD4 (CD4 molecule)
- CEP131 (centrosomal protein 131)
- CHRNA4 (cholinergic receptor nicotinic alpha 4 subunit)
- DTNA (dystrobrevin alpha)
- NPR1 (natriuretic peptide receptor 1)
- CALML5 (calmodulin like 5)
- SPDL1 (spindle apparatus coiled-coil protein 1)
- CACNB1 (calcium voltage-gated channel auxiliary subunit beta 1)
- SYT11 (synaptotagmin 11)
- CCR1 (C-C motif chemokine receptor 1)
- CAT (catalase)
- TM4SF1 (transmembrane 4 L six family member 1)
- LINC01565 (long independently transcribed non-coding RNA 1565)
- ARHGEF16 (Rho guanine nucleotide exchange factor 16)
- GAPDH (glyceraldehyde-3-phosphate dehydrogenase)
- CAPNS1 (calpain small subunit 1)
- BCLAF1 (BCL2 associated transcription factor 1)
- APMAP (adipocyte plasma membrane associated protein)

Gene set: CPC014 SKB 24H-s1019-10.0
